# K562 KI16425 100NM 24H

Organism: Homo sapiens
Source: Enrichr library Sciplex Drug Perturbation Signatures 2025
Set type: genes differentially expressed after treatment with a drug or compound
Resource: https://jaspar.elixir.no/

Up-regulated or higher (499):
VPS13D, ERP29, ZNF451, GOLPH3L, ABHD5, EIF2S3, FBXO42, NLK, ITGB1, BRCA2, UBA2, TNIP1, TYW1, AARS1, RBM33, GNPDA1, MAP2K1, EMC3, RARS2, UBXN7, TOPBP1, GOSR1, BTN3A3, ATP6V0B, RICTOR,
CNTRL, TMEM267, VWDE, MICU1, CKAP5, ATG10, RPS13, PHKB, CDH12, UPF3B, RHEB, CARS1, SLC6A8, FAM20B, CCDC88A, CD53, DARS1, EIF3B, SEC16A, SLTM, BTBD9, LEPROT, LOC112694756, XRN1, CDC73,
KIF2A, QKI, ZCCHC7, PNISR, PDSS1, ANAPC16, PHF19, TCF7L2, CMIP, SMG7, NCKAP1, HMGCS1, RFX7, LIN54, TCAF1, EIF3K, PRKDC, PGK1, PACS1, PPIB, DCAF10, TMEM273, FASTKD4, USP33, KDM5B,
INSIG1, MFGE8, CUTA, ADAMTS14, CCNG1, RPS2, ELP4, CPEB3, TRIP4, ATL2, TRIR, HADHB, UBAC1, THOC2, ZNF638, CCT7, BOP1, ZNF804B, RNF24, AGO2, ZNF106, MORF4L1, QRICH1, IGF2BP2, TMOD1,
CNTN5, CD46, PLEKHA2, UBA6, TMBIM6, CLASRP, CORO2A, TPI1, FAT1, ZNF398, QTGAL, SND1, E2F3, LATS1, EPS15, TBC1D31, SLC25A13, PPP6R2, GBE1, IGF2BP3, SRGN, DEPDC5, DNAJC16, FBXL17, PRR16,
PMEPA1, DCP1A, SAMD4A, HSPA9, BACH2, TRAP1, DDX1, TMEM41A, LDLR, MARCHF3, RBM25, GDNF, ZNF507, GOLPH3, SMG5, ELAPOR2, HECTD1, SLC11A2, SCFD1, IARS1, PARP4, RCOR3, SETD5, MACROD1, SMUG1,
TPST2, EXOC6, ANP32B, RYBP, KANSL1, CUL1, TRAPPC9, LGR4, ST8SIA6, HMMR, LRPPRC, HBG1, ARMC1, CLCN3, APTX, KIF13B, MAX, SLC33A1, YWHAZ, SFXN1, MRTFA, BET1, MARCHF5, ANO10, SORBS1,
FNIP1, CNOT1, SNU13, ACTL6A, PAIP1, STXBP5, RAB1A, H2BC15, MAP3K5, VPS54, TUBB4B, KRIT1, RPL23A, SCMH1, SCAF11, PPP1R9B, SREBF2, IQGAP2, LAPTM4B, MAPK8IP3, GFPT1, RNF38, EP300, RBMX, MAP2K5,
LRRC4B, RBFOX2, ANKRD27, P4HB, SCD, MTHFD1L, CCDC82, ANKS1A, PSME4, SPAST, TTC3, GRIK1, MLLT10, ZNF678, EPRS1, YWHAE, TMEM135, LRP10, CDC42BPA, ERV3-1, P4HA1, UBR3, ZMYM4, TNFRSF1B, NSD2,
EVI5, PNKD, INTS4, TMEM41B, NUFIP2, ENSA, PPP6R3, PKNOX1, GPC5, RBM41, GCN1, ATP2A2, MARK3, AHCTF1, RERG, NUP188, NRF1, PPARD, UNC13D, FOXRED1, MBTPS1, PHF20, ABL1, PDIA3, TM9SF3,
DNAAF9, INTS6L, PTH2R, DTWD2, ATP2B1, GK5, BMAL2, IREB2, MGA, EZR, CCDC186, CLIC4, ELP2, ZC3H7A, SMYD4, NUP153, UBR5, PNPLA8, SMAD2, ADNP2, STRBP, BRD10, ADAM10, PCSK6, HEATR5A,
GRAP2, RNF19A, NUDT4, FAM13A, KANSL3, BCOR, SSBP2, UBE2I, KAT6B, LYL1, PSMD14, MDN1, SMARCC1, ATXN7L1, MTRFR, MYO18B, ZFPM1, MUSK, RAB14, ASAP1, KPNA5, SNAP29, SIPA1L1, ERBIN, ARL15,
FERMT3, TMEM131L, CSNK1D, RANBP2, MECP2, VPS41, CEP70, BRIP1, RAB11FIP1, CALR, CTSD, ENPP3, EXPH5, SPATS2L, RHOBTB3, BCL2L13, POLR2A, PIK3CA, ZNF791, DPY19L4, CTSC, COX4I1, U2SURP, FNDC3B, PUM1,
EYA3, PRPF4, SYNGAP1, ANAPC1, CRTC3, MINDY3, TRIM27, PPP1R12A, TMSB10, RHAG, UBE2D3, KMT2E, ZNF251, HBG2, STX12, NUP62, CDK19, ERCC2, ZMYM5, RPLP1, MARCHF7, IPO9, ZC3H14, SMCHD1, FAM184A,
SSR1, DNAH8, ATP6V1H, UGGT1, XPO4, SEC24A, PRKAR1A, R3HDM2, DCAF17, RAB31, MPHOSPH8, CEMIP2, HSDL2, STAT3, AGFG1, SNX29, TPGS2, GALNT5, GAPDH, RDX, MXI1, KMT2A, ILRUN, ILF3, KHSRP,
NRBP1, TFR2, DOCK2, ERLIN2, LRCH1, MAP1B, TAF12, FHIT, ZC3H18, CEP85L, HNRNPA1, EZH2, HSPA5, YEATS2, PHKA2, CENPF, TMEM117, MED13L, NDST1, MKI67, AHI1, OGFOD3, TUBB6, SUMF1, MEF2A,
RPS3, RNGTT, ZNF611, NEMF, XPO6, ECI1, ATP6V0A2, ZC3HAV1, TSEN2, DHX9, TAF15, RPRD1A, ACTN4, ATP5MC3, LETMD1, RTN3, PRKRIP1, RPL19, NCAM2, PHLPP1, SPIRE1, TMF1, ATP1B3, SORCS1, NIPBL,
EXOC4, FBXO11, SPG7, DDX46, RNASE3, GALNT10, COX7A2, LDHA, MEF2C, NLRP1, UBE2B, ARG2, UBR1, NGLY1, CALU, UBR2, CNTNAP2, NPL, TOP1, USP47, PDSS2, SFI1, LRIG1, H2AC6, SERP1,
HERC4, SPTA1, KYAT3, SLC2A3, USP53, MBNL1, ANKRD10, CD163L1, RSL1D1, GLUL, CELF1, LNX1, RPS18, ACVR1, CHML, TAC4, SUN1, APOO, KIAA1958, PPP4R3B, FANCI, COG6, TRAM1, KIF3B, MAN1A1,
ZDHHC17, COX8A, PLEKHM2, DSCAM, SRSF3, ZNF609, CYBA, PGRMC2, CPED1, DOCK11, FGD6, COPZ1, TMEM164, COPS2, ATG5, SUMO2, PRRC2C, SEPTIN6, NUCKS1, RPN2, ARB2A, RNASE1, LRIF1, SLC5A3

Down-regulated or lower (499):
GOLGA2, RPS6KC1, RNMT, MEIOB, DDB1, VOPP1, MKLN1, REV3L, TES, ATAD3A, TAF4B, LRRFIP1, BRAF, SFSWAP, SET, HDAC8, LPIN2, CCDC138, GEMIN5, ETNK1, RAB8B, DNAJC1, HPCAL1, R3HDM1, NT5C2,
KRT19, GART, MCU, HSPB1, EEF2, SRSF4, ELF2, TNRC6B, TFDP2, CASK, ELOVL6, WWOX, HMGCR, PHF3, SLC19A1, PLIN4, CERS6, ZEB1, KAZN, TALDO1, STK24, DCTN5, DENND1A, STIL, CD164,
CTNNB1, SLC25A16, GMEB1, COG5, UBAP2, TAF1, UIMC1, ERP44, PABPC4, UGGT2, DSG2, BCL2L1, CLIP1, KDM5A, PCDH9, ACSL3, PARD3, GNGT1, ALDH1A2, ROCK2, CDKAL1, THRAP3, NFATC2IP, XRCC6, URB2,
FKBP5, TMPO, ZNF276, MTG2, SMPD4, ZBTB20, DNPEP, UBE4B, CDC25C, SMAP1, PTPN2, BAZ1A, CHCHD3, EIF4G2, GFOD1, KTN1, LSG1, SETD2, ANGPT1, MAN1A2, PCCA, ASH1L, DHDDS, ZMYND8, MITF,
ACOX1, AP3B1, MAPK1, DMD, TNIK, ADCY7, SLC35D4, GTF3C4, PRRC2B, ATP5MF, SACK1A, SNRPD2, BICD1, VCL, SLCO2B1, SLC39A11, PRC1, F8, BAZ2B, TNPO3, RELN, RIOK3, PPM1F, COMT, ARHGAP11B,
YWHAQ, KPNA6, SPTBN1, ZDHHC14, ARL8B, FAM193A, THAP4, USP14, RNF4, MACO1, TGFB1, ZNF215, SLC16A1, RASSF3, ZCCHC2, EIF2B3, RPL14, GAB3, SMYD3, SLC38A1, WASF2, ANKRD12, HUWE1, TET1, LTBP1,
MICAL3, DCAF6, NR2C1, SCARB1, SELENOF, AP2A2, FYCO1, NMU, TMEM59, CRKL, CDK7, ADAM17, DLG1, NAT10, RNF216, RAP1A, RNF115, MAP4K4, SLC25A37, DHX29, NCOR2, ATF7IP2, DHX36, DDX6, ST3GAL2,
VGLL4, MMAB, RBL2, AKR1C1, DMWD, CD44, RNF213, NRIP1, COMMD10, ATXN2, PFDN1, ADAMTS3, ADAR, ITPR1, GSTP1, GCC2, RPS19, ABCC5, DNAJC2, PSMB5, WDR45, RMND5B, RPS8, TLN1, CCT3,
RPS17, TNPO1, HBZ, CYB5B, BMPR2, PTMA, HEATR5B, SP3, WDFY2, GAD1, KIF23, ODF2, FAM168B, RPL27, ETF1, CHD4, PAXBP1, LIMS1, KIF13A, TCOF1, PITX1, SSBP3, OGT, ARRB1, STK4,
LRBA, LIAS, MGAT5, FBXO17, ZMYND11, PI4KA, TNPO2, METTL16, NCAPG2, ZC3H3, VPS13B, STARD8, RBM15, SPRED1, CTCF, CEP57, CRPPA, YWHAG, STON2, KIF14, MAGI3, DIS3L2, DBF4, GTF2I, ADNP,
CSNK1A1, KMT2C, ACBD6, RORA, GALK2, WDR76, STEAP1B, POLD1, SUCLG2, NUMA1, SLC27A5, SIL1, KLHL22, THADA, SLC25A21, AGAP1, CCDC57, TIAM2, NAP1L1, STIP1, TRPM7, HECTD4, OFD1, PHC3, NVL,
SASH1, CHST11, GALNT1, OSBPL8, PKM, EXT2, ATP6V1E1, BLTP2, NUDCD3, ZC3H7B, PLCL1, TOP3A, KPNA1, GTF2F2, MROH1, TOMM70, FLNC, KPNA4, TXLNA, NCOA1, CDR2, ERMAP, FDFT1, DYNC1H1, SFPQ,
TBC1D22A, CFH, SRRM2, MRTO4, CNOT4, FBXO34, SPTLC2, WWC2, DGCR2, ITFG2, CTDSPL2, STT3B, PRPF6, SH2B3, PHACTR4, GYPE, CUL3, JARID2, UBE2K, MAP4, UQCRC1, IMMP2L, TMEM259, FBXL13, CARD11,
AK1, ASF1B, BIN3, SENP5, CTBP2, NRAS, CTNNA1, ECPAS, XXYLT1, PDCD10, ADGRV1, SLC20A2, ZNF217, ENO1, IFT88, SPIDR, ZNF367, HNRNPF, LMBR1L, GLG1, FRS2, AMBRA1, CMSS1, DIAPH3, EIF4G3,
TAF3, WDR26, ERI3, XRCC5, IL16, PPP2R5E, VEZT, MDH2, LSM14A, ESD, TASOR2, PRPF40A, IL23R, KIAA0319L, MOB1B, DCAF7, PRKCA, LYRM4, FTL, ASPM, ARPC5L, NOP58, EML4, RPS6KB1, PITRM1,
SLC25A1, ZC3H8, CFAP161, MAP3K14, CCT2, ANKRD28, TRIM44, HIVEP1, ATP11A, ELP6, ERCC8, UTP20, CDK6, KHDC4, CAPNS1, HCFC1, CBX3, RPL30, NPM1, SLC31A1, FANCA, POLR1A, AFG2A, CHD8, ZNF175,
CSDE1, HERC1, MMS22L, VAPB, ZBED4, SGMS1, PKP4, COPE, RPS27A, FTO, SDHA, VTI1A, COA1, SLC1A5, RPS15, ERC1, NFAT5, CCDC91, GOLM2, CDC5L, DIAPH1, ARK2N, DCHS2, AKAP8, BPTF,
PIF1, NPLOC4, OSBPL6, XPR1, ANKIB1, RPS6KA3, ENOSF1, NIBAN1, GCLM, CDCA8, TBCE, RBBP4, CLTC, CA8, DLK1, ARHGAP21, ARID1B, KRT8, EVL, IL27RA, TOX4, RSBN1L, EPB41, SF3B1, CPSF7,
SHPRH, RETREG3, MTCH2, FOXJ3, RUVBL1, TLK1, CCNY, RPL34, DIP2B, TUBB, PUM2, FAM135A, PCED1B, HSP90B1, WDR4, NDUFS1, SUPT3H, SEMA3A, MYLIP, COPA, GOLGA3, WDR33, TSC2, PPM1G, ELL2,
LBR, RPS6, PPP3CA, MRPS27, MSN, NCOA3, TSLIG1, CUL5, PRKCI, PPP2R5A, SMAD3, NRDC, KIF4A, FAF1, IGF1R, HOOK3, PLA2G12A, RAP1B, ARFGEF1, CAB39, AHNAK, FBXO28, MTCL2, RNF149
